Set: AKT2.GSK3B.PRKACA LJP002 MCF7 6H:BRD-K12040459-001-02-9:10
Species: Homo sapiens
Database: KEA3, L1000FWD kinase drug targets library
Content: genes that change under drugs that target the kinase (L1000)

Genes (478):
PSENEN LRRFIP1 YWHAB ISG20 SPRR1A DEPTOR PRAF2 ANXA6 GSAP FOXC1 PHLDA2 RAC1 RAB26 FADS2 TRIM14 RFNG JUN TPPP3 TSC22D3 DSG2 BEX1 SIM2 RUBCNL SRSF5 S100A8
TBC1D31 CES1 GRB7 CAP2 CEP350 SLC11A2 HBP1 SNX11 KIF14 TXN PDLIM5 AFP LDLR TRIP10 QTRT1 SERPING1 PLEKHB1 PUDP ACTN4 SPRR1B AMIGO2 PDE4DIP FST RETREG3 TSPAN5
SEL1L3 B3GNT2 LTF ISG15 SLC19A2 NGRN NIBAN1 TCEAL2 PODXL NUPR1 SKP2 LAMC1 ARHGAP22 LGALS3BP CD36 SFN DUSP3 KLHL21 SCG5 KLF6 CASP1 KLF5 ORM1 GADD45B MTMR1
HIP1 USP6NL SLC39A6 RBP1 IPO5 GRWD1 CDKN1C DPH2 CA2 GULP1 RAD51C VPS35 MSX2 TUSC3 EDN1 SAR1A MTSS1 ELP1 THAP11 MAN1A1 NRIP3 ABAT SH3TC1 HEBP1 ZFAND5
LIMA1 RIPK2 IGKC OAS1 CCNE2 CAPN6 ZWINT CD63 ITGB1BP1 PDIA4 INSR ASRGL1 CPE TSPAN6 SLC38A2 LYPLA1 FLNA PDE2A GPNMB VWA5A MYBPC1 ALB OAT MT1H HBE1
ATP10B ITGAE HTRA1 GSTM3 NPIPB3 SCN3A FHL2 DPYSL2 ATP6V0E2 EIF5 ITIH2 PLBD1 HECA CLDN3 EPCAM ZNF185 DLST ERLIN2 MYH11 GSPT2 FGB RCBTB1 PADI2 MLLT3 GBP2
HMGCS1 TRIM37 THBS1 AK4 DYNLT3 SEMA5A SLC7A6 PTP4A3 MALL ENPP2 GREM1 FEZ1 TUFT1 PTGS1 ARAP2 DENND3 IPO13 OPA1 APIP SULT1A1 TGFBR3 PWP1 RGS5 HCP5 CHI3L1
HES1 GNAI2 GPSM2 HMGN3 CP SFRP4 CFB PPP3R1 MSL1 ADO NUP210 NCK1 KLHL23 CDC14B PCOLCE MVB12B CYP1A1 PRDX4 RCN2 EPB41L4B NEDD9 GPX3 TIMP3 DUSP2 RUNX3
IDS RPL37A NLRP2 VGLL4 HNRNPA0 TUBA4A PCNA TCTN1 ATP6V0E1 FGA MAN1C1 KDM3A RAB4A COL10A1 DSC2 ACSL3 CFTR IFITM2 GRN CCL5 BTBD3 ENO1 SELENBP1 RFTN1 ZNF814
ALDH1A2 APBB2 G3BP1 HSD17B6 MEF2C TMEM45A IGFBP6 MICAL2 HAMP ENOPH1 SPTSSA FKBP9 RPL31 PLXNB2 UBE2B PMP22 SNX13 IGF2BP3 TRIM22 ST6GAL1 PLTP RPS4Y1 AHNAK S100A14 EIF5A
TNFAIP8 PLPBP FXYD6 TAX1BP1 IGFBP7 HACD3 AGT APOD SERPINA3 CD300A RGS4 MAP2K6 APP EIF6 TFRC RND3 F2RL1 HLA-F FGFR1 KLF7 MCL1 SCUBE2 JUND SERPINB5 UBE3C
CYRIA ANK3 IFITM3 H2AC25 HNRNPL SLC35F2 DICER1 KCMF1 ADCY1 SERPINA7 ST6GALNAC5 FASN RPL39L FGR N4BP1 ZNF750 NPY1R CEACAM6 CITED1 IL2RG HOPX LAPTM4B FLNB ALOX5AP CYB5R2
KLF2 DYRK2 GAL CA12 SOD1 S100A9 WFDC2 RABGAP1L STXBP2 PEG3 IER2 SV2A CAV1 MYH10 ADD3 PRSS3 THBD LAGE3 ADAMTS1 PPP2R3C PRC1 GM2A SLC2A3 DHRS2 KMO
CTSG NUSAP1 LGR4 IGFBP1 TES LSM1 AP1S1 COBL P4HTM CAT FOLR1 ALDOB FOXO3 SEMA6A TYMS INHBA PACSIN3 MDFIC KCTD12 TRIM2 SOX11 HLA-DPA1 JUP STAR LYPD3
MUC1 DIO2 CRELD2 MKNK2 MIR22HG TAC1 SCAND1 ECHDC2 PDZRN3 PEX5 SLC14A1 KAT6B LGALS1 CRIP2 GET1 CAV2 MT2A C3 ARPC2 TBX3 TP53 ITM2A DUSP4 TPD52L1 IFRD2
GJA1 MMP12 CD24 DUSP22 DDHD2 FOXJ3 EXT1 COLEC12 TRIM33 TCF7L2 ZIC1 CKB IRF7 SEPHS1 KIAA0753 DEFB1 SCNN1A SFRP1 NCBP2 GFAP CFI ST14 MME MT1X XPNPEP1
PMAIP1 EIF4EBP1 SMAD3 DHFR FGG IFI27 VDAC1 CDC42BPA CCK TUBB2B SYT1 LMCD1 XIST NFIB HSPA1A ACVR1B VAMP8 EZR ASCL1 HOXB2 PSPH IFI30 GSE1 LCN2 JADE2
CYP1B1 SRPX AP2B1 PRKCI RETREG1 CXCL13 SAV1 PMEPA1 MTARC1 MINDY1 LMO4 MRPS2 PLPP3 SCGB1A1 PLPPR1 PIEZO1 CDC42EP3 CCNF HERPUD1 H2BC8 C2CD5 CCL18 ANXA1 VOPP1 MYO6
SNX5 PLEC MBNL1 CYP3A5 VPS28 COPS4 ADAM9 SPOCK2 RFC5 HPGD GPRC5B TMBIM6 INTS3 ATP2A3 VPS37B CHI3L2 EMP1 NR2F2 RBBP8 H1-0 PLXNC1 CXCL14 PLAAT4 LRIG1 BST2
HSPB8 CLU INPP4B
